Organism: Homo sapiens
Source: Harmonizome dataset Carcinogenome Chemical Perturbation Carcinogenicity Signatures
Set type: small molecule perturbation
Association: gene-small molecule perturbation associations by differential expression of gene following small molecule perturbation
Measurement: gene expression by L1000 assay

Increased expression (16):
- MAMLD1 (mastermind like domain containing 1)
- MCOLN1 (mucolipin TRP cation channel 1)
- HBA1 (hemoglobin subunit alpha 1)
- CLPX (caseinolytic mitochondrial matrix peptidase chaperone subunit X)
- S100A4 (S100 calcium binding protein A4)
- TREM1 (triggering receptor expressed on myeloid cells 1)
- PRKCH (protein kinase C eta)
- KCNS1 (potassium voltage-gated channel modifier subfamily S member 1)
- HAT1 (histone acetyltransferase 1)
- DNASE1L3 (deoxyribonuclease 1L3)
- POLE2 (DNA polymerase epsilon 2, accessory subunit)
- KIR2DL5A (killer cell immunoglobulin like receptor, two Ig domains and long cytoplasmic tail 5A)
- BZW2 (basic leucine zipper and W2 domains 2)
- ELAC2 (elaC ribonuclease Z 2)
- GPR52 (G protein-coupled receptor 52)
- TSEN2 (tRNA splicing endonuclease subunit 2)

Decreased expression (20):
- MSMO1 (methylsterol monooxygenase 1)
- SLC2A6 (solute carrier family 2 member 6)
- HMGCS1 (3-hydroxy-3-methylglutaryl-CoA synthase 1)
- SQLE (squalene epoxidase)
- IGFBP7 (insulin like growth factor binding protein 7)
- MVD (mevalonate diphosphate decarboxylase)
- ANXA3 (annexin A3)
- NBEAL2 (neurobeachin like 2)
- MVP (major vault protein)
- STK25 (serine/threonine kinase 25)
- DHCR24 (24-dehydrocholesterol reductase)
- FDFT1 (farnesyl-diphosphate farnesyltransferase 1)
- TNFRSF21 (TNF receptor superfamily member 21)
- MYL9 (myosin light chain 9)
- TNIP1 (TNFAIP3 interacting protein 1)
- GASK1B (golgi associated kinase 1B)
- PGC (progastricsin)
- RNF40 (ring finger protein 40)
- KLC3 (kinesin light chain 3)
- IDH1 (isocitrate dehydrogenase (NADP(+)) 1)

Gene set: CRCGN015_MCF10A_48H:D04
fm550 perturbation at 48 h in MCF10A (Carcinogenome)
